Organism: Homo sapiens
Source: Enrichr library LINCS L1000 Chem Pert
Set type: genes differentially expressed after treatment with a drug or compound
Resource: https://clue.io/

Up-regulated or higher (67):
ADCY1 APOD ARID4B ARID5B CCN1 CCN3 CD44 CDH1 CDKN1B CHD7 CHGB CHN1 COL4A5 COL4A6 CPA3 DCLK1 DDX3Y EGFR EGR1 ENPP2 FGFR2 FOS GABRP GCLC GEM
GPM6B GRIA2 HES1 INSM1 JAG1 KDM3A KRT19 L1CAM LRIG1 LY75 MEIS1 NETO2 NPTX1 OLFM1 OLFM4 PCSK1 PEG10 PHKB PLIN2 PRUNE2 RND3 RPS4Y1 RTN1 SATB1 SCG2
SCG3 SCG5 SCGB1D2 SCGB2A2 SELENOP SERPINA1 SLC2A3 SNAP25 SUCLG2 SULT1C2 SYT1 TARP TCIM TIAM1 TLCD3A TSPAN7 YBX3

Down-regulated or lower (53):
ACAT2 ADRB2 AK1 AKAP12 ANOS1 AXL CCR2 CD14 CEBPA CHST15 COL5A1 EIF5 EIF5A GFPT2 GNAI1 GPX2 HBB HERC5 HOXC6 IFIT1 IFRD2 KLF4 LAGE3 LYZ MAFB
MS4A4A MS4A6A MYLK NOSIP OAS1 PDE4B PLAAT3 PTX3 QKI RB1 REEP5 RFX5 RNASE6 S100A8 S100A9 SEMA3C SERPINF1 SKAP2 SNHG32 SPAG4 SRC SULF1 TMEM45A TSPAN8 UFM1
XIST ZDHHC6 ZEB2

Set: LJP005 MCF7 3H-crizotinib-1.11
